Organism: Homo sapiens
Source: Harmonizome dataset LINCS L1000 CMAP Chemical Perturbation Consensus Signatures
Set type: small molecule perturbation
Association: gene-small molecule associations by differential expression of gene following small molecule perturbation
Measurement: gene expression by L1000 assay

Increased expression (205):
AFF4, SRP14, CDK2, HERPUD1, DAP3, KHDC4, RSRC2, DNAJB9, CAPN6, CREG1, DNAJA1, KDM6A, PIAS1, AP3B1, SDF2L1, PI4K2A, PDIA4, TENT5A, BNIP2, BTG1, LINC00115, HSPA5, AOC2, MAPK8, CALU,
ZNF10, SEC61B, OGA, COL9A3, KCTD5, MXI1, EDN3, SLC25A5, POLR1HASP, HSP90B1, GNE, HMOX1, GOLGA6A, TFG, EZH2, ZNF227, BAG3, BTRC, AHSA1, GCC1, RMND5A, PIK3R3, DDIT4, GPR37, IFNA17,
GJC1, AHCYL2, PDIA6, ARHGAP25, ZSCAN32, MANBA, LIMCH1, GRB10, CCR4, MIA, KDM3A, KRT2, RBBP6, SERTAD2, RFC1, ZBTB5, UBE2A, FBXO38, FEM1C, ETFDH, CD164, PDE8A, SEC23IP, ZNF75D, BTAF1,
NFYA, ZNF207, CLIC4, SNX29, ATF3, NCBP1, ZNF215, CRELD2, SNX16, RCAN3, ELF1, PNRC1, NAP1L2, IGF2R, SEC63, IL11, CREB3L2, RSRP1, IARS1, NFX1, ACTL8, SERF2, P2RY4, HSPA9, ASB7,
LRIG2, ITGA10, YBX1, SF3B1, ZNF281, UFC1, ARHGAP32, DCT, TTC21B, CAB39, OAT, TOB1, GNG12, SPAG9, MPC2, TSC22D3, AQR, ZNF394, HBP1, STC1, ATP1B3, CALML5, THAP9-AS1, HNRNPA1, LHFPL2,
PNP, ZFAND5, ADCY7, ZNF510, ALDH2, ALKBH1, PLEKHA1, COPA, ABHD3, SMO, WIF1, ITM2C, USP29, RBM39, SEMA3E, MAN2A1, HSPA6, LRRFIP1, OSER1, CFAP44, ADGRG6, MARS1, RBM5, ELL2, RGS10,
DDX3X, SERP1, OGT, FKBP2, TBCA, ATF4, CALCOCO2, MCM2, SNX29P2, XBP1, EPRS1, LIPF, SLC33A1, IFNA14, GNS, LHCGR, ZBTB35, CDK7, KDM7A, DUSP14, ACO1, CEMIP2, HPCAL1, COBL, SPTBN5,
PTP4A1, MC5R, HLA-C, TRAF3IP3, TSPAN3, EIF4H, MAD2L1BP, PIGG, SSR4, ATP10D, DNAI4, UBE2H, FRYL, NACA, TNPO3, RHEBP1, PMM1, DNAJC7, PIGA, CBLL1, PDIA3, DAD1, TAF4B, ZNF280A, IQGAP1,
ABHD5, MYO1E, TSPAN7, CENPC, CHMP5

Decreased expression (241):
TCEAL4 PELP1 HNF4A B4GALT7 POLL OR10H1 TAGLN NPR1 AKAP4 MIR124-1HG VPS51 TP53TG5 FAT2 SASH3 HACL2 CPPED1 FANCA RNLS RAD51D DCUN1D1 PPAN S100A5 ECSIT VAX2 CDS2
DDX54 NNMT PAOX BRMS1 KCNIP2 SARS2 CD79B GYG1 CENPB SPIDR PKN1 EIF3G YBX2 FZD1 IFNAR2 NDRG3 NPY SOX12 PPP4R1 CSK USP22 HCFC1R1 ACVR2A ZNF358 PEX10
SEMA6B WSCD1 SOCS7 IKZF4 APEX2 EXTL3 HMHB1 MAP1LC3C RIC8A CCT7 HPD RIN1 MRPL2 CAMKK2 MRPL4 POU3F4 RMND5B CTIF SPATA20 SLC19A4P BCL2L1 HGH1 WT1 ACTR1B APPBP2
ENTPD6 RABGGTA NEU2 ERAL1 CDH22 PRKCI HUNK BCAT2 XAB2 MRPL28 NHLH2 CBX3 LAMC2 SNAP91 TMSB4Y EBI3 KCNQ1DN PTGES2 TAX1BP3 SH3GL1 DKKL1 GALNT1 HEATR6 GPR45 LRRC40
BIRC5 TSSC4 FIBP MAN2B1 CPSF4 LOXL1 USF2 TOP3A VASH1 FASTKD4 RRAGD GEMIN6 RPH3A WSB1 STK11 SLC12A8 RNF126P1 TNFRSF14 PRICKLE3 PHF7 DHPS ETFB KIF1C FAAP24 TOP2A
HES2 ABHD14A ADRA2C TBC1D16 FGF17 TNP1 EGLN2 HTR5A CDC20 P2RX3 RWDD2B FBRS BIK KCNC2 BATF3 ARPC4 SMARCE1 APOA4 CCN5 GLP1R DDB2 TUSC2 TRIM29 SMARCD1 APOBEC3F
SNX17 TENM4 LIMD2 KRT17 TMEM106B IQCC ACTL7B ITPA CCDC106 AIM2 APC2 GRK6 SRPRB POLD2 SLC12A4 SPTB EEF1AKMT2 LYRM1 H6PD NUDT4 HOXA6 OR2H1 OPA3 PPP3CB INO80B
ADA CNN2 VAPA DDX4 WDR18 F7 BRD9 GNL1 DEAF1 UCP2 NUP62 TMEM115 PTCD1 KCNA5 PUF60 PRDM16 NDUFB7 POFUT1 RARRES2 KRAS UMPS HOXC8 CCND1 LCMT2 HTR6
TIMM9 PRB3 NIPSNAP1 APOA1 ACTL6B CLASP2 LRRC32 MYT1L CUEDC2 UBOX5 RBM15B SZT2 BTN2A3P S1PR4 VPREB1 PTPRCAP RNF220 JMJD4 YWHAE KRT16 IPCEF1 C1orf216 SF3A2 ST7L PLXNB1
C5orf15 SSTR5 SEH1L FAAP100 GRM1 YJU2 CDH16 GPSM2 HPS6 PSTPIP2 KLK3 NBN PTPN9 LZTS3 RBM17 TNIP3

Set: BRD-K69080049
